Organism: Homo sapiens
Source: Harmonizome dataset Tahoe Therapeutics Tahoe 100M Perturbation Atlas
Set type: drug perturbation
Association: gene-drug perturbation associations by differential expression of gene following drug perturbation
Measurement: gene expression by RNA-seq

Increased expression (100):
- LOC112694756 (uncharaterized LOC112694756)
- SLTM (SAFB like transcription modulator)
- EGFR (epidermal growth factor receptor)
- SMAD3 (SMAD family member 3)
- PHLDA1 (pleckstrin homology like domain family A member 1)
- SOD2 (superoxide dismutase 2)
- GRAMD1B (GRAM domain containing 1B)
- KCNMA1 (potassium calcium-activated channel subfamily M alpha 1)
- CEMIP (cell migration inducing hyaluronidase 1)
- HSPA8 (heat shock protein family A (Hsp70) member 8)
- PITPNC1 (phosphatidylinositol transfer protein cytoplasmic 1)
- HIVEP2 (HIVEP zinc finger 2)
- ELL2 (elongation factor for RNA polymerase II 2)
- CES1 (carboxylesterase 1)
- MCL1 (MCL1 apoptosis regulator, BCL2 family member)
- RNF213 (ring finger protein 213)
- MYH9 (myosin heavy chain 9)
- NFKB1 (nuclear factor kappa B subunit 1)
- MYOF (myoferlin)
- RUNX1 (RUNX family transcription factor 1)
- THSD4 (thrombospondin type 1 domain containing 4)
- TBC1D22A (TBC1 domain family member 22A)
- IMMP2L (inner mitochondrial membrane peptidase subunit 2)
- CXCL8 (C-X-C motif chemokine ligand 8)
- MCTP1 (multiple C2 and transmembrane domain containing 1)
- ARRDC3 (arrestin domain containing 3)
- AGO2 (argonaute RISC catalytic component 2)
- NFKBIA (NFKB inhibitor alpha)
- HERC4 (HECT and RLD domain containing E3 ubiquitin protein ligase 4)
- FNDC3B (fibronectin type III domain containing 3B)
- SAMD4A (sterile alpha motif domain containing 4A)
- VOPP1 (VOPP1 WW domain binding protein)
- PLEC (plectin)
- RPL4 (ribosomal protein L4)
- CEACAM6 (CEA cell adhesion molecule 6)
- EIF2AK2 (eukaryotic translation initiation factor 2 alpha kinase 2)
- TNFAIP8 (TNF alpha induced protein 8)
- MAP7 (microtubule associated protein 7)
- GPHN (gephyrin)
- KIAA1217 (KIAA1217)
- SEMA4B (semaphorin 4B)
- NR3C1 (nuclear receptor subfamily 3 group C member 1)
- EPAS1 (endothelial PAS domain protein 1)
- MSN (moesin)
- ABTB2 (ankyrin repeat and BTB domain containing 2)
- MACF1 (microtubule actin crosslinking factor 1)
- PDE4D (phosphodiesterase 4D)
- ANO6 (anoctamin 6)
- NEDD4L (NEDD4 like E3 ubiquitin protein ligase)
- SLCO4A1 (solute carrier organic anion transporter family member 4A1)
- OAS3 (2'-5'-oligoadenylate synthetase 3)
- HSP90AA1 (heat shock protein 90 alpha family class A member 1)
- SPAG9 (sperm associated antigen 9)
- GRB10 (growth factor receptor bound protein 10)
- CAPZA2 (capping actin protein of muscle Z-line subunit alpha 2)
- RPL3 (ribosomal protein L3)
- RAD51B (RAD51 paralog B)
- PM20D1 (peptidase M20 domain containing 1)
- MAP4K4 (mitogen-activated protein kinase kinase kinase kinase 4)
- CSNK1A1 (casein kinase 1 alpha 1)
- SP100 (SP100 nuclear body protein)
- GLS2 (glutaminase 2)
- CUL4A (cullin 4A)
- ANKRD12 (ankyrin repeat domain 12)
- ATP13A3 (ATPase 13A3)
- ENO1 (enolase 1)
- PFKFB3 (6-phosphofructo-2-kinase/fructose-2,6-biphosphatase 3)
- DSCAM (DS cell adhesion molecule)
- STAT1 (signal transducer and activator of transcription 1)
- ETS1 (ETS proto-oncogene 1, transcription factor)
- ITGA2 (integrin subunit alpha 2)
- GPC6 (glypican 6)
- BMP6 (bone morphogenetic protein 6)
- SEMA3C (semaphorin 3C)
- NPAS2 (neuronal PAS domain protein 2)
- DENND4A (DENN domain containing 4A)
- GBE1 (1,4-alpha-glucan branching enzyme 1)
- JMJD1C (jumonji domain containing 1C)
- ARIH1 (ariadne RBR E3 ubiquitin protein ligase 1)
- FNIP1 (folliculin interacting protein 1)
- PTPRJ (protein tyrosine phosphatase receptor type J)
- DTNA (dystrobrevin alpha)
- FHIP1A (FHF complex subunit HOOK interacting protein 1A)
- SLC35F5 (solute carrier family 35 member F5)
- ADAM9 (ADAM metallopeptidase domain 9)
- NAMPT (nicotinamide phosphoribosyltransferase)
- ZNF638 (zinc finger protein 638)
- NPTX1 (neuronal pentraxin 1)
- CRIM1 (cysteine rich transmembrane BMP regulator 1)
- HUWE1 (HECT, UBA and WWE domain containing E3 ubiquitin protein ligase 1)
- GULP1 (GULP PTB domain containing engulfment adaptor 1)
- CYP24A1 (cytochrome P450 family 24 subfamily A member 1)
- MX1 (MX dynamin like GTPase 1)
- HSP90AB1 (heat shock protein 90 alpha family class B member 1)
- RAB7A (RAB7A, member RAS oncogene family)
- SLC2A1 (solute carrier family 2 member 1)
- SHB (SH2 domain containing adaptor protein B)
- IFNAR2 (interferon alpha and beta receptor subunit 2)
- CSNK1E (casein kinase 1 epsilon)
- ADAR (adenosine deaminase RNA specific)

Decreased expression (100):
- TXNRD1 (thioredoxin reductase 1)
- LMO7 (LIM domain 7)
- ERO1A (endoplasmic reticulum oxidoreductase 1 alpha)
- HSP90B1 (heat shock protein 90 beta family member 1)
- TMSB10 (thymosin beta 10)
- CD55 (CD55 molecule (Cromer blood group))
- HSPA5 (heat shock protein family A (Hsp70) member 5)
- PATJ (PATJ crumbs cell polarity complex component)
- LAMC2 (laminin subunit gamma 2)
- ACTG1 (actin gamma 1)
- FTL (ferritin light chain)
- PTMA (prothymosin alpha)
- BRWD1 (bromodomain and WD repeat domain containing 1)
- HDLBP (high density lipoprotein binding protein)
- SCEL (sciellin)
- MYL12A (myosin light chain 12A)
- NDRG1 (N-myc downstream regulated 1)
- PTPRM (protein tyrosine phosphatase receptor type M)
- ASPH (aspartate beta-hydroxylase)
- TPT1 (tumor protein, translationally-controlled 1)
- ANKHD1 (ankyrin repeat and KH domain containing 1)
- CANX (calnexin)
- GFPT1 (glutamine--fructose-6-phosphate transaminase 1)
- AHNAK (AHNAK nucleoprotein)
- DSPP (dentin sialophosphoprotein)
- PDIA3 (protein disulfide isomerase family A member 3)
- CEACAM5 (CEA cell adhesion molecule 5)
- LRRFIP1 (LRR binding FLII interacting protein 1)
- SEPTIN2 (septin 2)
- LAMA4 (laminin subunit alpha 4)
- EIF1 (eukaryotic translation initiation factor 1)
- RAB1A (RAB1A, member RAS oncogene family)
- TMEM165 (transmembrane protein 165)
- RPL35A (ribosomal protein L35a)
- ZBTB20 (zinc finger and BTB domain containing 20)
- CAMTA1 (calmodulin binding transcription activator 1)
- TMTC2 (transmembrane O-mannosyltransferase targeting cadherins 2)
- AGR2 (anterior gradient 2, protein disulphide isomerase family member)
- S100P (S100 calcium binding protein P)
- CST3 (cystatin C)
- SMIM14 (small integral membrane protein 14)
- HM13 (histocompatibility minor 13)
- RIN2 (Ras and Rab interactor 2)
- RAB27B (RAB27B, member RAS oncogene family)
- MAML3 (mastermind like transcriptional coactivator 3)
- WASF2 (WASP family member 2)
- SRGAP1 (SLIT-ROBO Rho GTPase activating protein 1)
- FLNB (filamin B)
- ASH1L (ASH1 like histone lysine methyltransferase)
- ATP1B1 (ATPase Na+/K+ transporting subunit beta 1)
- ZMYND8 (zinc finger MYND-type containing 8)
- RAPGEF2 (Rap guanine nucleotide exchange factor 2)
- SCD (stearoyl-CoA desaturase)
- LMAN1 (lectin, mannose binding 1)
- PTGS2 (prostaglandin-endoperoxide synthase 2)
- OSMR (oncostatin M receptor)
- CUX1 (cut like homeobox 1)
- LAMB3 (laminin subunit beta 3)
- GM2A (ganglioside GM2 activator)
- SEC31A (SEC31 homolog A, COPII component)
- ZMYM2 (zinc finger MYM-type containing 2)
- GOLGB1 (golgin B1)
- SEC61G (SEC61 translocon subunit gamma)
- NBEAL1 (neurobeachin like 1)
- MKI67 (marker of proliferation Ki-67)
- ZKSCAN1 (zinc finger with KRAB and SCAN domains 1)
- RPLP1 (ribosomal protein lateral stalk subunit P1)
- AKR1C1 (aldo-keto reductase family 1 member C1)
- RAB10 (RAB10, member RAS oncogene family)
- KDM5B (lysine demethylase 5B)
- NT5C2 (5'-nucleotidase, cytosolic II)
- GARS1 (glycyl-tRNA synthetase 1)
- TMF1 (TATA element modulatory factor 1)
- PERP (p53 apoptosis effector related to PMP22)
- DNAJC3 (DnaJ heat shock protein family (Hsp40) member C3)
- SRP54 (signal recognition particle 54)
- NCOA3 (nuclear receptor coactivator 3)
- HMGA1 (high mobility group AT-hook 1)
- ARHGAP32 (Rho GTPase activating protein 32)
- AKAP9 (A-kinase anchoring protein 9)
- TNRC6B (trinucleotide repeat containing adaptor 6B)
- SEC24D (SEC24 homolog D, COPII component)
- KMT2A (lysine methyltransferase 2A)
- S100A11 (S100 calcium binding protein A11)
- RCOR1 (REST corepressor 1)
- RIOK3 (RIO kinase 3)
- TBL1X (transducin beta like 1 X-linked)
- S100A6 (S100 calcium binding protein A6)
- ESRP1 (epithelial splicing regulatory protein 1)
- MGAT4C (MGAT4 family member C)
- MYO1D (myosin ID)
- RPL34 (ribosomal protein L34)
- SPIRE1 (spire type actin nucleation factor 1)
- GCC2 (GRIP and coiled-coil domain containing 2)
- PDLIM5 (PDZ and LIM domain 5)
- ARL6IP1 (ARL6 interacting reticulophagy regulator 1)
- GNPDA1 (glucosamine-6-phosphate deaminase 1)
- PHLDB2 (pleckstrin homology like domain family B member 2)
- SRPRA (SRP receptor subunit alpha)
- HYOU1 (hypoxia up-regulated 1)

Gene list: Tucatinib_NCI-H1573
Tucatinib perturbation in NCI-H1573 cell line (Tahoe Therapeutics)
